Menadione_HS-578T
Homo sapiens, Harmonizome dataset Tahoe Therapeutics Tahoe 100M Perturbation Atlas

Menadione perturbation in HS-578T cell line (Tahoe Therapeutics)

Set type: drug perturbation
Association: gene-drug perturbation associations by differential expression of gene following drug perturbation
Measurement: gene expression by RNA-seq

Increased expression (100):
CADM1, FNDC3B, PSD3, COL6A3, IGFBP3, EXT1, VCAN, JARID2, CDH13, SLC4A7, FBN1, MYH9, LPP, TIMP3, CLIC4, DOCK5, ATP13A3, GBE1, SEMA5A, KCNMA1, CXCL8, FAT1, VEGFA, ZBTB20, DPYD,
ATXN1, EGFR, PAPPA, SMYD3, NKAIN3, HIPK2, PDE10A, PTGS2, ADAMTS6, DST, LAMC1, INHBA, MAP1B, VPS13B, TENM3, PIEZO2, EBF1, RUNX2, PRELID2, IL6ST, RERE, ST3GAL1, NAV1, CD109, VMP1,
KLF7, STC2, SUPT3H, STAT1, NR3C1, CNTN5, TPM4, ADAM12, MYO10, MAGI2, GOLGB1, TRIO, HYCC1, CMIP, TIPARP, MACF1, ASPH, MICAL2, UBR5, AKT3, HIVEP2, LTBP1, ERRFI1, PTK2, ARFGEF1,
PTEN, AKAP9, SBF2, CYP1B1, LHFPL2, MAML2, NALF1, IL1B, TOP2A, CHD9, PDLIM5, RBMS3, TRPS1, DYNC1H1, SPTBN1, PICALM, SMAD3, TPST1, FER, EIF4G1, EDIL3, NFE2L2, NBAS, ITGA11, CEMIP

Decreased expression (100):
GAPDH, VIM, MT2A, HSPA5, TMSB10, NDRG1, PTMA, RPS8, FTL, RPL35A, HSP90B1, RPS6, LGALS1, COL1A1, EIF1, ACTG1, RPS19, HLA-B, SPARC, MT1X, TM4SF1, MARCKS, S100A9, RPLP1, PABPC1,
CALR, RPL28, FN1, RPL8, RPL23, RPS3, RPL26, CAVIN1, RPL37A, RPL11, RPLP2, RPL12, RPL36, B2M, TPT1, RPL19, RPL34, RPL7, SERPINE1, TGFBI, UQCRB, RACK1, RPL5, RPL32, RPL30,
RPS21, LOC112694756, TMEM158, WSB1, RPS20, CALM1, RPS16, RPS5, ANXA2, RPS27A, RPL13A, EEF2, S100A6, RPS13, LOX, ENO1, S100A10, RPL37, RPLP0, NAP1L1, RPL17-C18orf32, EEF1D, RPS11, SLC39A14, RPL18,
RPS24, ADM, RPS14, RPS23, SLC25A37, RPL31, TIMP1, SH3BGRL3, IER3, P4HB, ICAM1, MYO9B, P4HA2, PFN1, TUBB, LMNA, IFITM3, PLAUR, RPS12, UBC, TPI1, PKM, HILPDA, RPS25, RPL27
